# CPC013 A375 6H-s1152-10.0

Organism: Homo sapiens
Source: Enrichr library LINCS L1000 Chem Pert
Set type: genes differentially expressed after treatment with a drug or compound
Resource: https://clue.io/

Up-regulated or higher (38):
NPAS1 CDHR1 PPIA DAPK1 ERG28 ADH5 SMYD3 NRP2 RAB27A ITGB5 NFIB SLC27A3 AKAP13 ERLIN1 GNAI3 KLHL20 CYP2W1 ISYNA1 PPFIBP2 MPC2 THAP11 B9D2 C2CD5 CDC14A ABCD3
OXA1L ACO2 PSMD10 PTGDR COL8A2 AVEN CENPN STXBP2 DLGAP2 DNAJC6 IGF1R NPM1 JUN

Down-regulated or lower (61):
LINC01565, AKT1, FAM153A, CDKN2D, ANO2, EHMT1, HLA-DMA, ATRX, AMACR, CAPG, IL4R, POU5F1P4, BCLAF1, CHMP1B, ENDOU, RALGDS, DICER1, CARMIL1, ARHGAP19, GYG2, ABCF2, EDEM3, BHLHE40, HADHA, HFE,
ANKRA2, VIPAS39, GYS1, APPBP2, CNPY2, CDC40, PLS1, EIF1AX, ATG12, ABCA6, EIF4E2, CHMP6, AP1M2, SH3BP5, HGF, ARHGAP22, AGPAT4, ABCA5, BBS4, PHGDH, RUVBL1, MYO1F, ATP2C1, CA4, ATOX1,
ANK2, MTERF3, ACSBG1, CTSS, HDAC6, CCDC144A, AK2, DSG2, FAM149B1, COL18A1, GPC1
